Set: Omeprazole_NCI-H2347
Species: Homo sapiens
Database: Harmonizome dataset Tahoe Therapeutics Tahoe 100M Perturbation Atlas
Description: Omeprazole perturbation in NCI-H2347 cell line (Tahoe Therapeutics)
Set type: drug perturbation
Association: gene-drug perturbation associations by differential expression of gene following drug perturbation
Measurement: gene expression by RNA-seq

Increased expression (100):
- GRB10 (growth factor receptor bound protein 10)
- FN1 (fibronectin 1)
- HSP90AB1 (heat shock protein 90 alpha family class B member 1)
- FNDC3B (fibronectin type III domain containing 3B)
- CANX (calnexin)
- FAM13A (family with sequence similarity 13 member A)
- LPP (LIM domain containing preferred translocation partner in lipoma)
- DSPP (dentin sialophosphoprotein)
- TMSB4X (thymosin beta 4 X-linked)
- YWHAZ (tyrosine 3-monooxygenase/tryptophan 5-monooxygenase activation protein zeta)
- BZW1 (basic leucine zipper and W2 domains 1)
- HNRNPU (heterogeneous nuclear ribonucleoprotein U)
- IGFBP3 (insulin like growth factor binding protein 3)
- LIMCH1 (LIM and calponin homology domains 1)
- DYRK1A (dual specificity tyrosine phosphorylation regulated kinase 1A)
- LMO7 (LIM domain 7)
- RBPJ (recombination signal binding protein for immunoglobulin kappa J region)
- TRIO (trio Rho guanine nucleotide exchange factor)
- MYH9 (myosin heavy chain 9)
- MYO6 (myosin VI)
- NPM1 (nucleophosmin 1)
- PTMA (prothymosin alpha)
- HNRNPA2B1 (heterogeneous nuclear ribonucleoprotein A2/B1)
- FBXO32 (F-box protein 32)
- AHNAK (AHNAK nucleoprotein)
- HSP90B1 (heat shock protein 90 beta family member 1)
- KDM5B (lysine demethylase 5B)
- PGK1 (phosphoglycerate kinase 1)
- PARP14 (poly(ADP-ribose) polymerase family member 14)
- STAT1 (signal transducer and activator of transcription 1)
- TSC22D2 (TSC22 domain family member 2)
- COPA (coat protein complex I subunit alpha)
- IQGAP1 (IQ motif containing GTPase activating protein 1)
- KMT2E (lysine methyltransferase 2E (inactive))
- ASPH (aspartate beta-hydroxylase)
- FXR1 (FMR1 autosomal homolog 1)
- PTK2 (protein tyrosine kinase 2)
- RAI14 (retinoic acid induced 14)
- CD2AP (CD2 associated protein)
- NPEPPS (aminopeptidase puromycin sensitive)
- GPBP1 (GC-rich promoter binding protein 1)
- KDM3A (lysine demethylase 3A)
- MBOAT2 (membrane bound glycerophospholipid O-acyltransferase 2)
- TPM3 (tropomyosin 3)
- SPTBN1 (spectrin beta, non-erythrocytic 1)
- P4HA1 (prolyl 4-hydroxylase subunit alpha 1)
- ABCA1 (ATP binding cassette subfamily A member 1)
- PDLIM5 (PDZ and LIM domain 5)
- MARCHF6 (membrane associated ring-CH-type finger 6)
- CD109 (CD109 molecule)
- UBR5 (ubiquitin protein ligase E3 component n-recognin 5)
- SEC23A (SEC23 homolog A, COPII component)
- TOP1 (DNA topoisomerase I)
- F3 (coagulation factor III, tissue factor)
- CTNNA1 (catenin alpha 1)
- HNRNPC (heterogeneous nuclear ribonucleoprotein C)
- MSI2 (musashi RNA binding protein 2)
- ARID4B (AT-rich interaction domain 4B)
- MACF1 (microtubule actin crosslinking factor 1)
- PLEC (plectin)
- ANXA2 (annexin A2)
- CCND1 (cyclin D1)
- EIF2AK2 (eukaryotic translation initiation factor 2 alpha kinase 2)
- HELZ (helicase with zinc finger)
- SH3KBP1 (SH3 domain containing kinase binding protein 1)
- LYN (LYN proto-oncogene, Src family tyrosine kinase)
- SQSTM1 (sequestosome 1)
- ZFAND3 (zinc finger AN1-type containing 3)
- DDX3X (DEAD-box helicase 3 X-linked)
- WSB1 (WD repeat and SOCS box containing 1)
- FUT8 (fucosyltransferase 8)
- KRT18 (keratin 18)
- LAMC2 (laminin subunit gamma 2)
- FLNB (filamin B)
- STAG2 (STAG2 cohesin complex component)
- IRF6 (interferon regulatory factor 6)
- TPM4 (tropomyosin 4)
- CLIP4 (CAP-Gly domain containing linker protein family member 4)
- KMT2C (lysine methyltransferase 2C)
- IFI16 (interferon gamma inducible protein 16)
- SAMD4A (sterile alpha motif domain containing 4A)
- FAM168A (family with sequence similarity 168 member A)
- MCU (mitochondrial calcium uniporter)
- ZNF292 (zinc finger protein 292)
- CTNND1 (catenin delta 1)
- UBE2E1 (ubiquitin conjugating enzyme E2 E1)
- MX1 (MX dynamin like GTPase 1)
- ACBD3 (acyl-CoA binding domain containing 3)
- RBM39 (RNA binding motif protein 39)
- CLTC (clathrin heavy chain)
- PICALM (phosphatidylinositol binding clathrin assembly protein)
- DDX60 (DExD/H-box helicase 60)
- RNF213 (ring finger protein 213)
- AFF4 (ALF transcription elongation factor 4)
- SSBP2 (single stranded DNA binding protein 2)
- RAB1A (RAB1A, member RAS oncogene family)
- AHNAK2 (AHNAK nucleoprotein 2)
- UBA6 (ubiquitin like modifier activating enzyme 6)
- CDC73 (cell division cycle 73)
- PPP1R15A (protein phosphatase 1 regulatory subunit 15A)

Decreased expression (100):
- GAPDH (glyceraldehyde-3-phosphate dehydrogenase)
- FTL (ferritin light chain)
- NDRG1 (N-myc downstream regulated 1)
- MT2A (metallothionein 2A)
- TMSB10 (thymosin beta 10)
- HMGA1 (high mobility group AT-hook 1)
- ACTG1 (actin gamma 1)
- RPS19 (ribosomal protein S19)
- RPLP1 (ribosomal protein lateral stalk subunit P1)
- RPL35A (ribosomal protein L35a)
- POTEF (POTE ankyrin domain family member F)
- RPS23 (ribosomal protein S23)
- RPLP2 (ribosomal protein lateral stalk subunit P2)
- ITGA2 (integrin subunit alpha 2)
- RPL34 (ribosomal protein L34)
- RPL8 (ribosomal protein L8)
- RPS29 (ribosomal protein S29)
- RPS13 (ribosomal protein S13)
- RPL32 (ribosomal protein L32)
- RPS8 (ribosomal protein S8)
- RPL9 (ribosomal protein L9)
- TUBB4B (tubulin beta 4B class IVb)
- RPL23 (ribosomal protein L23)
- HSP90AA1 (heat shock protein 90 alpha family class A member 1)
- RPL28 (ribosomal protein L28)
- GPRC5A (G protein-coupled receptor class C group 5 member A)
- RPS6 (ribosomal protein S6)
- EIF1 (eukaryotic translation initiation factor 1)
- RPS21 (ribosomal protein S21)
- RPS14 (ribosomal protein S14)
- TPT1 (tumor protein, translationally-controlled 1)
- LOC112694756 (uncharaterized LOC112694756)
- RPL37A (ribosomal protein L37a)
- RPL30 (ribosomal protein L30)
- RPS5 (ribosomal protein S5)
- S100A9 (S100 calcium binding protein A9)
- RPS27 (ribosomal protein S27)
- RPL31 (ribosomal protein L31)
- RPL19 (ribosomal protein L19)
- RNF19A (ring finger protein 19A, RBR E3 ubiquitin protein ligase)
- RPL12 (ribosomal protein L12)
- CLDN4 (claudin 4)
- IFI27 (interferon alpha inducible protein 27)
- DCBLD2 (discoidin, CUB and LCCL domain containing 2)
- RPL36 (ribosomal protein L36)
- RPL5 (ribosomal protein L5)
- S100A6 (S100 calcium binding protein A6)
- RPS25 (ribosomal protein S25)
- RPL37 (ribosomal protein L37)
- CCNI (cyclin I)
- RPS15 (ribosomal protein S15)
- RPS10 (ribosomal protein S10)
- S100A10 (S100 calcium binding protein A10)
- RPS3 (ribosomal protein S3)
- CDCP1 (CUB domain containing protein 1)
- TACSTD2 (tumor associated calcium signal transducer 2)
- UPP1 (uridine phosphorylase 1)
- BRD2 (bromodomain containing 2)
- RPS16 (ribosomal protein S16)
- UQCRB (ubiquinol-cytochrome c reductase binding protein)
- SDC4 (syndecan 4)
- SH3BGRL3 (SH3 domain binding glutamate rich protein like 3)
- RPS11 (ribosomal protein S11)
- SMC4 (structural maintenance of chromosomes 4)
- SERPINB1 (serpin family B member 1)
- RPL35 (ribosomal protein L35)
- FTH1 (ferritin heavy chain 1)
- RPLP0 (ribosomal protein lateral stalk subunit P0)
- RACK1 (receptor for activated C kinase 1)
- TAPBP (TAP binding protein)
- ANKRD37 (ankyrin repeat domain 37)
- MUC1 (mucin 1, cell surface associated)
- ATP5F1E (ATP synthase F1 subunit epsilon)
- ISG15 (ISG15 ubiquitin like modifier)
- RPL38 (ribosomal protein L38)
- TMBIM6 (transmembrane BAX inhibitor motif containing 6)
- COX7C (cytochrome c oxidase subunit 7C)
- TXNRD1 (thioredoxin reductase 1)
- TUBA1C (tubulin alpha 1c)
- SLC38A1 (solute carrier family 38 member 1)
- RPL27 (ribosomal protein L27)
- RPS12 (ribosomal protein S12)
- PPDPF (pancreatic progenitor cell differentiation and proliferation factor)
- RPL27A (ribosomal protein L27a)
- LOC102724023 (glutamine amidotransferase class 1 domain containing 3B)
- GOLGA4 (golgin A4)
- RPL15 (ribosomal protein L15)
- GPX4 (glutathione peroxidase 4)
- MAL2 (mal, T cell differentiation protein 2)
- HNRNPH1 (heterogeneous nuclear ribonucleoprotein H1)
- HSPA5 (heat shock protein family A (Hsp70) member 5)
- TXNIP (thioredoxin interacting protein)
- EGR1 (early growth response 1)
- OSMR (oncostatin M receptor)
- RPL7A (ribosomal protein L7a)
- MDM2 (MDM2 proto-oncogene)
- NPC2 (NPC intracellular cholesterol transporter 2)
- AREG (amphiregulin)
- HLA-B (major histocompatibility complex, class I, B)
- EFNA5 (ephrin A5)
